Organism: Homo sapiens
Source: Enrichr library LINCS L1000 Chem Pert
Set type: genes differentially expressed after treatment with a drug or compound
Resource: https://clue.io/

Up-regulated or higher (92):
ACTG1 ACTL7A ADAMTS7 ADCK2 AKR1C1 AKTIP APBB2 APOBEC3G APOE ARSD ASB4 ASRGL1 ASS1 ATP2B3 ATP4B ATP6V0E1 ATP6V1E1 AURKA BMP15 BPHL BPIFA1 C2CD5 CALCRL CALY CBLL1
CCL25 CDC14B CDH3 CEP76 CEP97 CHAC1 CLDN18 CROCC CYP2W1 DDR2 DIPK2B DLEC1 DNAH9 DNAL4 DR1 DRD2 DTNA DYNC1LI2 EAPP EID1 ENPP1 FAM135A FAM149B1 FBXO9 FERMT2
FGA FKBP1A GABRB3 GATA3 GFPT1 GRID2 GRM4 GUF1 HECW1 HEXIM1 HFE HOOK2 HR44 IFNGR1 IGF2R IGFALS JAG1 JUN KIF18B KIRREL1 LBP MAGOHB MYO1F NPEPL1 NPM1
NR4A3 NUBP2 PGAM1 PKLR RAB11FIP2 RASGRP2 REEP4 RPA1 RREB1 SOX11 TCP11L1 THAP9 TNK2 TRAP1 WNT7A WSB2 ZNF646

Down-regulated or lower (82):
- AAK1 (AP2 associated kinase 1)
- ADGRB1 (adhesion G protein-coupled receptor B1)
- ADGRE5 (adhesion G protein-coupled receptor E5)
- AKR7A3 (aldo-keto reductase family 7 member A3)
- AMIGO2 (adhesion molecule with Ig like domain 2)
- ANK2 (ankyrin 2)
- AQP1 (aquaporin 1 (Colton blood group))
- ATP7A (ATPase copper transporting alpha)
- BAHD1 (bromo adjacent homology domain containing 1)
- BATF (basic leucine zipper ATF-like transcription factor)
- BCAT1 (branched chain amino acid transaminase 1)
- BMP2K (BMP2 inducible kinase)
- CCDC15 (coiled-coil domain containing 15)
- CCNL2 (cyclin L2)
- CD320 (CD320 molecule)
- CDC42 (cell division cycle 42)
- CDK2 (cyclin dependent kinase 2)
- CIB2 (calcium and integrin binding family member 2)
- CNOT3 (CCR4-NOT transcription complex subunit 3)
- CNOT6 (CCR4-NOT transcription complex subunit 6)
- CNOT8 (CCR4-NOT transcription complex subunit 8)
- COL4A3 (collagen type IV alpha 3 chain)
- CORO1A (coronin 1A)
- CRIPT (CXXC repeat containing interactor of PDZ3 domain)
- CTNND1 (catenin delta 1)
- DCT (dopachrome tautomerase)
- DNAH9 (dynein axonemal heavy chain 9)
- DNAJC9 (DnaJ heat shock protein family (Hsp40) member C9)
- DNASE2B (deoxyribonuclease 2 beta)
- DNTTIP2 (deoxynucleotidyltransferase terminal interacting protein 2)
- DSG2 (desmoglein 2)
- EAF2 (ELL associated factor 2)
- EGR1 (early growth response 1)
- EHD3 (EH domain containing 3)
- EIF4B (eukaryotic translation initiation factor 4B)
- FPGS (folylpolyglutamate synthase)
- GAPDH (glyceraldehyde-3-phosphate dehydrogenase)
- GAR1 (GAR1 ribonucleoprotein)
- GIT2 (GIT ArfGAP 2)
- GNAQ (G protein subunit alpha q)
- GP2 (glycoprotein 2)
- HCG4B (HLA complex group 4B)
- HEY1 (hes related family bHLH transcription factor with YRPW motif 1)
- HNRNPL (heterogeneous nuclear ribonucleoprotein L)
- HSPH1 (heat shock protein family H (Hsp110) member 1)
- IGHM (immunoglobulin heavy constant mu)
- IKBKB (inhibitor of nuclear factor kappa B kinase subunit beta)
- IKBKE (inhibitor of nuclear factor kappa B kinase subunit epsilon)
- IQCH (IQ motif containing H)
- KPLCE (KPRP N-terminal and LCE C-terminal like protein)
- KYAT3 (kynurenine aminotransferase 3)
- LIG3 (DNA ligase 3)
- MELK (maternal embryonic leucine zipper kinase)
- MTCL1 (microtubule crosslinking factor 1)
- OAZ2 (ornithine decarboxylase antizyme 2)
- OPRM1 (opioid receptor mu 1)
- PGRMC1 (progesterone receptor membrane component 1)
- PLSCR2 (phospholipid scramblase 2)
- PLSCR4 (phospholipid scramblase 4)
- POP5 (POP5 ribonuclease P/MRP subunit)
- PPIB (peptidylprolyl isomerase B)
- PPIC (peptidylprolyl isomerase C)
- PPID (peptidylprolyl isomerase D)
- PSG6 (pregnancy specific beta-1-glycoprotein 6)
- PTPN13 (protein tyrosine phosphatase non-receptor type 13)
- RFC2 (replication factor C subunit 2)
- RSRP1 (arginine and serine rich protein 1)
- SEC61A2 (SEC61 translocon subunit alpha 2)
- SGF29 (SAGA complex associated factor 29)
- SLC19A4P (solute carrier family 19 member 4, pseudogene)
- SLC26A1 (solute carrier family 26 member 1)
- SLC29A1 (solute carrier family 29 member 1 (Augustine blood group))
- SLC30A10 (solute carrier family 30 member 10)
- SNTB2 (syntrophin beta 2)
- STAMBP (STAM binding protein)
- STX1A (syntaxin 1A)
- TMT1A (thiol methyltransferase 1A)
- XPNPEP1 (X-prolyl aminopeptidase 1)
- ZNF79 (zinc finger protein 79)
- ZNHIT2 (zinc finger HIT-type containing 2)
- ZNHIT3 (zinc finger HIT-type containing 3)
- ZNHIT6 (zinc finger HIT-type containing 6)

Gene list: CPC006 WSUDLCL2 6H-zm 336372-102.71
